# Gefitinib_HS-578T

Organism: Homo sapiens
Source: Harmonizome dataset Tahoe Therapeutics Tahoe 100M Perturbation Atlas
Set type: drug perturbation
Association: gene-drug perturbation associations by differential expression of gene following drug perturbation
Measurement: gene expression by RNA-seq

Gefitinib perturbation in HS-578T cell line (Tahoe Therapeutics)

Increased expression (100):
FN1, SERPINE1, COL6A3, ATP13A3, MYH9, PABPC1, SPARC, STC1, VEGFA, ITGB1, EXT1, TM4SF1, LDHA, MAP1B, POSTN, HMGA2, COL1A2, MT2A, LOX, ICAM1, ITGA2, LAMC1, MSN, COL4A1, SPAG9,
MAP4K4, SMAD3, RICTOR, RASA2, TOP2A, SPTBN1, CLIC4, ADAM9, HSP90AB1, MT1X, GOLGA4, PPFIBP1, VCAN, NFE2L1, ARRDC3, ARHGAP29, VMP1, PTK2, SQLE, EEF2, APP, PTPN12, FNBP1L, PSME4, ANXA2,
GNAI3, HIVEP2, CALU, RBM39, CTSB, TFPI, RERE, KMT2E, NR3C1, CALM1, BNIP3L, KDM7A, MTSS1, BIRC6, CTNND1, KLF6, SDC4, TNPO1, WDFY2, CSDE1, AKAP12, AKT3, KMT2C, MICAL2, CKAP5,
SMURF1, OPTN, EIF4A2, SRRM1, TIMP1, ZEB1, HNRNPR, ITGAV, EMP1, KLF7, FOXJ3, PLAUR, SRPK2, ANTXR2, NKTR, NAV2, ARF4, ZFAND3, FAT1, FXR1, BPNT2, LOXL2, ARHGAP21, DST, AFAP1

Decreased expression (100):
- HSPA5 (heat shock protein family A (Hsp70) member 5)
- HSP90B1 (heat shock protein 90 beta family member 1)
- TIMP3 (TIMP metallopeptidase inhibitor 3)
- IGFBP3 (insulin like growth factor binding protein 3)
- CDH13 (cadherin 13)
- IER3 (immediate early response 3)
- TMSB10 (thymosin beta 10)
- ENO1 (enolase 1)
- GBE1 (1,4-alpha-glucan branching enzyme 1)
- RPS8 (ribosomal protein S8)
- PSD3 (pleckstrin and Sec7 domain containing 3)
- CADM1 (cell adhesion molecule 1)
- LGALS1 (galectin 1)
- RPS6 (ribosomal protein S6)
- KCNMA1 (potassium calcium-activated channel subfamily M alpha 1)
- RPL35A (ribosomal protein L35a)
- COL1A1 (collagen type I alpha 1 chain)
- S100A9 (S100 calcium binding protein A9)
- FTL (ferritin light chain)
- PLOD2 (procollagen-lysine,2-oxoglutarate 5-dioxygenase 2)
- RPLP1 (ribosomal protein lateral stalk subunit P1)
- CXCL8 (C-X-C motif chemokine ligand 8)
- ASPH (aspartate beta-hydroxylase)
- MTDH (metadherin)
- GAPDH (glyceraldehyde-3-phosphate dehydrogenase)
- RACK1 (receptor for activated C kinase 1)
- TGFBI (transforming growth factor beta induced)
- RPS20 (ribosomal protein S20)
- VIM (vimentin)
- RPL23 (ribosomal protein L23)
- RPS19 (ribosomal protein S19)
- MARCKS (myristoylated alanine rich protein kinase C substrate)
- CALR (calreticulin)
- DPYD (dihydropyrimidine dehydrogenase)
- EGFR (epidermal growth factor receptor)
- SQSTM1 (sequestosome 1)
- FGFR1 (fibroblast growth factor receptor 1)
- RPL12 (ribosomal protein L12)
- F3 (coagulation factor III, tissue factor)
- RPL37A (ribosomal protein L37a)
- LIMS1 (LIM zinc finger domain containing 1)
- HLA-B (major histocompatibility complex, class I, B)
- PTMA (prothymosin alpha)
- ARL4C (ARF like GTPase 4C)
- RPL19 (ribosomal protein L19)
- FAM13A (family with sequence similarity 13 member A)
- S100A10 (S100 calcium binding protein A10)
- NAMPT (nicotinamide phosphoribosyltransferase)
- RBMS3 (RNA binding motif single stranded interacting protein 3)
- OAZ1 (ornithine decarboxylase antizyme 1)
- ASAP1 (ArfGAP with SH3 domain, ankyrin repeat and PH domain 1)
- AHNAK (AHNAK nucleoprotein)
- PFKFB4 (6-phosphofructo-2-kinase/fructose-2,6-biphosphatase 4)
- RPL26 (ribosomal protein L26)
- IFITM3 (interferon induced transmembrane protein 3)
- RPL11 (ribosomal protein L11)
- IFI6 (interferon alpha inducible protein 6)
- HM13 (histocompatibility minor 13)
- RPS3 (ribosomal protein S3)
- RPL36 (ribosomal protein L36)
- RPL9 (ribosomal protein L9)
- NDRG1 (N-myc downstream regulated 1)
- RPS5 (ribosomal protein S5)
- ITPR1 (inositol 1,4,5-trisphosphate receptor type 1)
- RPL34 (ribosomal protein L34)
- ABI3BP (ABI family member 3 binding protein)
- RPL8 (ribosomal protein L8)
- TPT1 (tumor protein, translationally-controlled 1)
- AKR1B1 (aldo-keto reductase family 1 member B)
- COL5A1 (collagen type V alpha 1 chain)
- RPL5 (ribosomal protein L5)
- RPS2 (ribosomal protein S2)
- DPYSL2 (dihydropyrimidinase like 2)
- ZBTB20 (zinc finger and BTB domain containing 20)
- P4HA2 (prolyl 4-hydroxylase subunit alpha 2)
- CMIP (c-Maf inducing protein)
- CST3 (cystatin C)
- ERO1A (endoplasmic reticulum oxidoreductase 1 alpha)
- RPL13A (ribosomal protein L13a)
- ROBO1 (roundabout guidance receptor 1)
- RPL18 (ribosomal protein L18)
- SLC38A2 (solute carrier family 38 member 2)
- MYDGF (myeloid derived growth factor)
- RPL28 (ribosomal protein L28)
- UGDH (UDP-glucose 6-dehydrogenase)
- RPS14 (ribosomal protein S14)
- BHLHE40 (basic helix-loop-helix family member e40)
- NALF1 (NALCN channel auxiliary factor 1)
- LMAN1 (lectin, mannose binding 1)
- SEL1L (SEL1L adaptor subunit of SYVN1 ubiquitin ligase)
- CUX1 (cut like homeobox 1)
- EEF1G (eukaryotic translation elongation factor 1 gamma)
- HSP90AA1 (heat shock protein 90 alpha family class A member 1)
- P4HB (prolyl 4-hydroxylase subunit beta)
- DCBLD2 (discoidin, CUB and LCCL domain containing 2)
- IL6ST (interleukin 6 cytokine family signal transducer)
- LMNA (lamin A/C)
- S100A6 (S100 calcium binding protein A6)
- RPL30 (ribosomal protein L30)
- RPS12 (ribosomal protein S12)
